Perturb_11705_KD_HOXA1_SRP012607
Homo sapiens, Harmonizome dataset PerturbAtlas Signatures of Differentially Expressed Genes for Gene Perturbations

KD perturbation targeting HOXA1 in lung fibroblasts cell (Study accession: SRP012607) (PerturbAtlas)

Set type: gene perturbation
Association: gene-gene perturbation associations by differential expression of gene A following perturbation of gene B
Measurement: gene expression by RNA-seq

Increased expression (100):
- HMGA2 (high mobility group AT-hook 2)
- WLS (Wnt ligand secretion mediator)
- TFPI2 (tissue factor pathway inhibitor 2)
- COL8A1 (collagen type VIII alpha 1 chain)
- KTN1 (kinectin 1)
- HIF1A (hypoxia inducible factor 1 subunit alpha)
- SQSTM1 (sequestosome 1)
- SCARB2 (scavenger receptor class B member 2)
- G3BP2 (G3BP stress granule assembly factor 2)
- SERPINE2 (serpin family E member 2)
- EGFR (epidermal growth factor receptor)
- PLXNB2 (plexin B2)
- TGFBI (transforming growth factor beta induced)
- TGFB1 (transforming growth factor beta 1)
- SPON2 (spondin 2)
- ATP2A2 (ATPase sarcoplasmic/endoplasmic reticulum Ca2+ transporting 2)
- NPTX1 (neuronal pentraxin 1)
- PTGS1 (prostaglandin-endoperoxide synthase 1)
- CDKN1A (cyclin dependent kinase inhibitor 1A)
- STC1 (stanniocalcin 1)
- CD63 (CD63 molecule)
- BSG (basigin (Ok blood group))
- POSTN (periostin)
- ARHGEF12 (Rho guanine nucleotide exchange factor 12)
- UHMK1 (U2AF homology motif kinase 1)
- ADAMTS1 (ADAM metallopeptidase with thrombospondin type 1 motif 1)
- EID1 (EP300 interacting inhibitor of differentiation 1)
- SEMA3A (semaphorin 3A)
- CDC50A (cell division cycle 50 P4-ATPase accessory subunit A)
- MRC2 (mannose receptor C-type 2)
- TRPA1 (transient receptor potential cation channel subfamily A member 1)
- ACSL4 (acyl-CoA synthetase long chain family member 4)
- COL3A1 (collagen type III alpha 1 chain)
- APLP2 (amyloid beta precursor like protein 2)
- EIF4B (eukaryotic translation initiation factor 4B)
- TNFRSF11B (TNF receptor superfamily member 11b)
- CHPF2 (chondroitin polymerizing factor 2)
- SH3PXD2A (SH3 and PX domains 2A)
- CD44 (CD44 molecule (IN blood group))
- CDH6 (cadherin 6)
- KDELR1 (KDEL endoplasmic reticulum protein retention receptor 1)
- P3H1 (prolyl 3-hydroxylase 1)
- INHBA (inhibin subunit beta A)
- ABCC4 (ATP binding cassette subfamily C member 4 (PEL blood group))
- COL4A2 (collagen type IV alpha 2 chain)
- COL4A1 (collagen type IV alpha 1 chain)
- GJA1 (gap junction protein alpha 1)
- SHC1 (SHC adaptor protein 1)
- ATP13A3 (ATPase 13A3)
- VCAN (versican)
- ITGA2 (integrin subunit alpha 2)
- ITGB5 (integrin subunit beta 5)
- HIPK2 (homeodomain interacting protein kinase 2)
- SERINC1 (serine incorporator 1)
- SERINC3 (serine incorporator 3)
- LAPTM4A (lysosomal protein transmembrane 4 alpha)
- MAN2A1 (mannosidase alpha class 2A member 1)
- COL18A1 (collagen type XVIII alpha 1 chain)
- PLAU (plasminogen activator, urokinase)
- PLAT (plasminogen activator, tissue type)
- PSAP (prosaposin)
- MXRA8 (matrix remodeling associated 8)
- PLD3 (phospholipase D family member 3)
- GNS (glucosamine (N-acetyl)-6-sulfatase)
- IGF2R (insulin like growth factor 2 receptor)
- SLC18A1 (solute carrier family 18 member A1)
- MCL1 (MCL1 apoptosis regulator, BCL2 family member)
- ADAM19 (ADAM metallopeptidase domain 19)
- LAMB1 (laminin subunit beta 1)
- FTL (ferritin light chain)
- SLC38A2 (solute carrier family 38 member 2)
- NID2 (nidogen 2)
- CTSB (cathepsin B)
- CTSC (cathepsin C)
- PHLDA1 (pleckstrin homology like domain family A member 1)
- APP (amyloid beta precursor protein)
- TNFRSF10D (TNF receptor superfamily member 10d)
- COL5A2 (collagen type V alpha 2 chain)
- LAMP1 (lysosome associated membrane protein 1)
- KIRREL1 (kirre like nephrin family adhesion molecule 1)
- COL12A1 (collagen type XII alpha 1 chain)
- MMP14 (matrix metallopeptidase 14)
- HYOU1 (hypoxia up-regulated 1)
- PXDN (peroxidasin)
- RAB7A (RAB7A, member RAS oncogene family)
- WNT5A (Wnt family member 5A)
- MMP1 (matrix metallopeptidase 1)
- MMP2 (matrix metallopeptidase 2)
- MGAT5 (alpha-1,6-mannosylglycoprotein 6-beta-N-acetylglucosaminyltransferase)
- IGFBP4 (insulin like growth factor binding protein 4)
- IGFBP5 (insulin like growth factor binding protein 5)
- RND3 (Rho family GTPase 3)
- UBE2D3 (ubiquitin conjugating enzyme E2 D3)
- TTYH3 (tweety family member 3)
- TM9SF3 (transmembrane 9 superfamily member 3)
- PDGFRB (platelet derived growth factor receptor beta)
- PDGFRA (platelet derived growth factor receptor alpha)
- F2R (coagulation factor II thrombin receptor)
- PAPPA (pappalysin 1)
- MAP4K4 (mitogen-activated protein kinase kinase kinase kinase 4)

Decreased expression (100):
BRCA2, ASF1B, TGFBR3, ABCC9, MCM10, E2F1, OAS3, CDC6, AMPH, STXBP6, CENPA, EXO1, PCLAF, PKMYT1, PLK4, POLQ, NLRP10, UBE2T, BIRC3, FANCD2, EML5, CDC45, EPB41, COLGALT2, SH3TC2,
RPL39L, NDC80, WDR62, APOBEC3B, ESCO2, ELOVL2, RBL1, KCNQ5, PIM1, SAPCD2, GBP2, DDIAS, ABHD14B, SPC24, CDKN2C, ORC1, CEP57L1, GINS2, GINS1, STPG1, DDX11, TMEM117, GPSM2, SPC25, MAP3K14,
GCNT1, TROAP, ARL4A, MAMDC2, RAD51AP1, HDAC9, EXTL1, WASHC3, CAVIN2, FICD, NEK2, CDKN3, CLSPN, CDCA7, SKA1, POC1A, CEP128, SLC38A5, TRAIP, HOXA5, TYMS, PRUNE2, SLC4A8, TEAD4, WDR76,
NEURL1B, TRAF1, CENPM, CENPI, CENPH, CENPW, CENPU, VLDLR, RAD51, GRPR, CAND2, SELENBP1, KIF15, DEPP1, NUF2, NCAPH, ANKRD1, CDC25C, KIF18A, KIF18B, BARD1, DBF4B, ERCC6L, IL32, WWC1
